RP11-660L16.2-ASO_G0254682_02-DEGs
Homo sapiens, Enrichr library FANTOM6 lncRNA KD DEGs

Set type: genes differentially expressed after knockdown, knockout, mutation or overexpression of the named gene
Resource: https://fantom.gsc.riken.jp/6/

Up-regulated or higher (220):
ACOX2, ACP5, ADIRF, ADISSP, ADM2, AGAP11, AHNAK2, AK4, ALS2CL, ALX1, ANXA4, AP1G2, APOC1, APOD, ARPC1B, AS3MT, ASNS, ASPHD2, ASS1, ATF4, ATOH8, ATP6V1G2, ATP6V1G2-DDX39B, B4GALNT1, BEX2,
BEX4, BGN, BHLHE40, C17orf100, C17orf107, CA11, CA5B, CBS, CCDC184, CCDC74B, CCN3, CCND1, CD40, CD68, CDA, CDIP1, CDKN1A, CEND1, CERS4, CFAP263, CHAC1, CHCHD10, CLIP3, COMTD1, COXFA4L2,
CPEB1, CRABP2, CRIP1, CRIP2, CRYAB, CST3, CYB561, CYFIP2, CYGB, CYP2S1, DDIT4, DENND2D, DKK1, DMKN, DPYSL2, E2F7, EIF4EBP1, EPDR1, EPS8L2, FABP3, FADS1, FAIM2, FAM107A, FAM43A, FASN,
FBXO2, FBXO27, FBXW4, FCHO1, FKBP1B, FLNB, FMOD, FOSL1, FRMD6, FSD1, GAA, GAL3ST4, GARS1, GBGT1, GDAP1, GGT1, GGT5, GJD3, GPSM3, GRIN2D, HHEX, HLA-DPB1, HSBP1L1, HTR6, HYAL3,
ID3, IFIT2, IFITM1, IFITM3, IGFBP6, IL21R, INA, ITPR3, JAKMIP2, JCAD, JUP, KCNG1, KRT19, KRT7, LAMB2, LGALS3BP, LGALS9, LTA4H, LY6S-AS1, LYNX1, LZTFL1, MACIR, MAP1A, MAP6, MDK,
MEGF9, MELTF, MICOS10-NBL1, MKNK2, MT1M, MTHFD2, MZT2A, NAA80, NACAD, NKX3-1, NOTCH4, NRBF2, NTSR1, NUPR1, NYNRIN, OCIAD2, ORAI3, PALM3, PARP3, PATJ, PCK2, PCLO, PDGFRL, PDPN, PGF,
PHGDH, PIM1, PIP5KL1, PLBD1, PODXL, POU2F2, PRDM8, PRKCZ, PRRT3, PSAT1, PTX3, PYM1, RAC2, RALGDS, RARRES2, RASSF7, ROBO4, RPL21P75, RRAD, S100A3, S100A4, SACK1H, SALL2, SAMD14, SCD,
SCG5, SEL1L3, SENCR, SERPING1, SESN2, SLC1A4, SLC1A5, SLC24A1, SLC35C1, SLC38A5, SLC7A5, SNCG, SNRNP48, SOD2, SPAG1, STAT5A, STEAP2, STT3A-AS1, STXBP2, SYNGR2, SYT11, TFAP4, THEMIS2, TIMP4, TMEM25,
TNFRSF10C, TNNT1, TNXB, TP53, TPD52, TRIB3, TRIM14, TRIM47, TSC22D3, TSKU, UBE2L6, VIM, VLDLR, VWA1, WDR24, XPC, YDJC, ZDHHC8BP, ZNF219, ZNF829

Down-regulated or lower (228):
PAFAH1B1, PARP6, SIN3B, COL27A1, SLC1A3, SIM1, ZYG11B, TBC1D31, COL13A1, MIOS, SH3PXD2A, DAXX, PTPN14, TEX261, LINC01123, AFF3, PARAIL, NPIPB5, IL1RAP, KDM4C, SLC8A1, ITGB1-DT, RUNX1T1, TFPI2, SCYL2,
ARL5AP3, MATCAP1, TENM3, LAMA3, DNM3, MCTS2, ARHGEF39, LOC730098, VPS53, ARHGEF17, CCDC167, RAD51B, MAP3K6, TRAF3IP2-AS1, YJU2B, VPS39, ARHGEF7, DIAPH2, ZNF713, ZNF26, POFUT3, LINC00857, ENOSF1, NECTIN3, CPXM2,
DDX10, GPER1, TBL1X, SFXN5, RALGAPA2, LRIG1, PLPP4, PCYOX1L, THADA, SPRY1, ZNF37BP, IQGAP3, C1orf220, CD99L2, SMARCA4, BACE1, LINC00472, KLHL29, NCKAP5L, FMC1, PDLIM7, MEGF6, KYAT1, COL18A1, LAMB1,
LINC02593, TRIM52, DPH5-DT, SYPL2, TMEM47, TPM1, PHKB, MTG1, EPHA4, MLH1, ABLIM1, BRWD1, ADGRA3, GATAD2B, ZHX1-C8orf76, PDE7B, ADAM12, OTULIN, ARHGAP10, GUSBP11, WDR7, FAR1, TBX2-AS1, VAMP1, SLC25A29,
PDCD1LG2, PARD3, QTMAN, LTBP1, TTLL1, PRPS2, MECOM, RANBP17, SOX4, INTS15, XRRA1, KAT2B, DOP1B, PLXNB1, FBXL17, E4F1, LINC00467, PIEZO1, LRP8, TENM2, CHKB-CPT1B, KLHL22, LINC-PINT, ZNF586, NRDE2,
TAFAZZIN, SLC9A9, ZFYVE28, SNTG2, MED13L, AMDHD2, OXNAD1, LETM1, ARL10, TNK2, MPRIP, PDE1A, MYPN, NF1, CEP170B, SLC10A7, GFRA1, RTTN, MMD, SNRNP25, ACSF2, SPIDR, SUN2, ANKRD44, PLEKHA5,
RGS2, COPS2, DOCK9, HAUS3, ZNF618, OXTR, LRRCC1, CEP192, RREB1, COMMD7, TRAPPC12, EEF1AKMT2, PPP2R3A, NBDY, F2RL1, FAM228B, ALDH1A3, MFGE8, ULK4, CHKB, MED27, TMEM94, AGO1, HP1BP3, ALG6,
ZZEF1, D2HGDH, STOML1, PID1, ARSA, LOC93622, DDX60L, NR2F2-AS1, S100P, METTL8, ASAP1, MITF, MIR99AHG, SLC41A3, CSNK2A1, SLIT3, BRIP1, CCNL2, GABBR1, MTHFD2L, RBMS3, GSE1, HYI, APOOL, ANKRD11,
UBAC2, DGLUCY, DIRAS3, SURF1, CHD1-DT, NSUN3, BMS1P4-AGAP5, TRMT9B, PPP1R12B, LINC00106, LIMCH1, ZNF41, CDIN1, SMYD3, SERPINB6, GSTZ1, AP3D1, LRRK1, AGTRAP, PDE4B, TRAPPC9, DCLK2, SAMD5, DIO2, NME3,
ADAMTS14, WDPCP, POLN
